Organism: Homo sapiens
Source: Harmonizome dataset LINCS L1000 CMAP Signatures of Differentially Expressed Genes for Small Molecules
Set type: small molecule perturbation
Association: gene-small molecule associations by differential expression of gene following small molecule perturbation
Measurement: gene expression by L1000 assay

Increased expression (39):
1060P11.3, AEBP1, CD24, CEACAM7, CLIC5, COL1A1, COL3A1, CPA3, CSF2RB, CSTA, CYP4B1, DACH1, DCN, DHCR24, EFEMP1, EIF1AY, F13A1, FGG, GJA1, H2BC21, HPGD, IGF1, IL13RA2, KRT5, LRRC17,
MMP9, NSG1, ORM1, PCP4, PLAT, RARRES2, S100A2, SCNN1A, SELENBP1, SEMA3C, SLC26A3, THY1, TP53TG1, VNN1

Decreased expression (57):
ADO AFF1 AURKA BLCAP CANT1 CCNA2 CDC25A CDC25B CHERP CHORDC1 DNAJB1 DUSP4 DUSP7 EFHD2 FGF13 FOSL1 FOXJ3 HOXC6 HSPH1 IRS2 ISG20L2 JMJD6 KRT7 MAFF MAP1S
MED17 MTPAP NET1 NRN1 NUP98 PER2 PHLDA1 PLAAT3 PLIN2 PPFIBP2 PROM1 RBM15 RNF128 RNMT SASH1 SCAF8 SERTAD2 SETD5 SMAD3 SNRK SOX9 SUV39H1 TCN1 TICAM1 TIMM22
TIPARP TMEM97 WEE1 WSB1 ZCCHC2 ZCCHC8 ZMYM2

Gene list: BRD-K92158425_N-((5-chloro-1H-benzo[d]imidazol-2-yl)methyl)-2-morpholino-9-(thiophen-3-yl)-9H-purin-6-amine_PC3_6.0_h_10.0_um
